Organism: Homo sapiens
Source: Enrichr library L1000 Kinase and GPCR Perturbations
Set type: genes differentially expressed after knockdown, knockout, mutation or overexpression of the named gene
Resource: https://clue.io/

Up-regulated or higher (300):
SQSTM1, GRIA3, GABRB3, PPFIA3, WNT2B, NPY2R, RAB33A, TTLL1, PCNX4, AVPR1B, GADD45GIP1, GPX5, SMCP, GFRA1, CDADC1, H3C6, PNMT, BRF1, GFRA2, ZBED4, CNOT2, QTGAL, NR2E1, GAPDH, FCAR,
SARDH, SPATA6L, ETV2, SIGLEC8, BTF3, TRPC7, ETV6, ZNF471, TCP10L3, DKFZP547G183, ART4, MRPL41, COPE, LOC100294145, SIRT5, LOC100130331, GRIK5, ZNF214, GOLGA8G, FYN, CSNK1D, RFPL1S, RGR, HRH4, GNAO1,
HEXA-AS1, C8A, HAND2-AS1, ZNF362, NLGN3, IGFBP7, ARHGEF15, GLI2, OR10H1, CA5A, AHCYL1, H2BC3, S1PR5, SLC2A4, ANKFY1, HDC, NRSN2, FRMPD4, AKAP3, TMEM177, PJA1, TAS2R7, RPS6KA6, CSNK1G1, ETV3,
MGC12488, CEBPE, KIR2DL1, PLAAT2, MACROH2A1, KRT12, LOC92249, DOC2A, PSG3, CDHR2, BET1L, IFNA6, ADRA2C, CENPO, LPCAT4, AMN, PRMT8, MAP1S, NALF2, OR2H2, PPY2P, SLC16A8, STEEP1, KIR3DX1, PDE6A,
INTS1, HOXB8, SLC17A2, RFX2, BTRC, CHAT, PCDH11Y, MOGAT2, SYNM, TGFB2, CCZ1, DENND6B, MYO15A, ESRRB, SPA17, THAP10, MARK4, YIPF4, REN, PEX5L, RGP1, RPS2P45, CARD9, MTMR10, RAB11B,
CLTCL1, WSCD1, C1orf54, FAM224A, ITIH2, RGS5, ONECUT1, RFC1, CFAP70, MAG, SLC52A1, NDUFB7, WNT8B, FOLR3, DYNC2I1, ZFHX2, TNNI3K, PDE12, TMEM151B, KIAA0930, MAPK11, MMP27, CSN2, KRT32, SFRP5,
FLJ20712, SCIN, SYN3, SASH3, SPAG11A, TTLL5, BPY2, USB1, GUCA1A, CTAGE11P, PLA2G2E, GPR85, GCNT4, CAT, ZNF205-AS1, PRY, AOC4P, HOXA6, CPS1-IT1, MSI1, CACNA1E, HTR7P1, EDN2, ALMS1, ELF3,
H2AC15, KLF17P1, NSUN7, WRNIP1, RNF32, ERC2-IT1, APBB1IP, NCKAP1, LOC157562, FOXB1, PSG6, GRIK3, SNX5, IRF2BP1, ADGRF1, C5AR2, DTNA, P2RY4, ZNF768, SSUH2, ARSD, GFI1, MTRF1L, MYH1, SLC6A9,
SHANK2, SOX1, GPR162, ZXDB, GOLGA6A, RCAN1, NPDC1, LAMA1, ID2B, PDGFD, OR3A1, H4C13, SLC18A3, B3GALT5, CDKL1, VHL, RPA4, HP, UBQLN4, MYO1F, ATP1A2, C3orf36, H4C1, SPATA31C2, KCNG2,
H1-5, LINC02249, ZNF787, OPRL1, MAML3, CD22, RPL13, TONSL, PIP4K2C, RPS6, CFAP44, DUX4L8, DRD4, SPAG8, RPL24, RECQL5, SLCO1B1, LOC254896, ACKR5, IL22RA1, DMPK, ADAMDEC1, STIM1, MAP1A, RGS12,
CYP2A7P1, HOXA11, SLC19A4P, IGF2-AS, FOXP3, SH3BGR, SOX17, LIM2, ZNF287, TBX6, IDUA, RUNX2, HSD17B2, CTRL, GALR1, COL19A1, HAP1, VPS9D1, GPR45, LY6G6E, RBM17, VSX1, OMG, VN1R1, DRD1,
CNGB3, ARHGAP12, CD248, LIMD2, DHX34, GLP1R, HTR7, COLEC10, TXNIP, IL1RAPL2, OR7C1, FGF2, POMC, HYDIN, RASGRP2, GPR32, TDRD3, NBR2, ANXA10, DNAH3, ADAM18, ATP1A3, PRKACB, ADORA2B, EML2

Down-regulated or lower (300):
ABI2, AFG2B, ALKBH1, ALKBH4, ANAPC2, ANKRD34C, ANTXR1, API5, APIP, ARAF, ARF6, ARMC8, ASB4, ASF1B, ASTE1, ATF6B, ATF7IP, AUNIP, AURKAIP1, BAD, BBLN, BDH1, BET1, BFSP1, BIRC5,
BLMH, BNIP1, BORCS8, BRD1, BRD7, BRWD1, BTC, BTK, C1orf159, CACNA1S, CACNG1, CAMTA2, CAPN2, CAPZB, CASP6, CBR1, CCSER2, CD37, CDC25A, CDC25C, CDCA8, CDK5RAP2, CDSN, CDV3, CENPE,
CENPS, CEP112, CEP72, CHAF1B, CIAPIN1, CIC, CIZ1, CLDN16, CLOCK, CLSTN1, CNNM3, CNTN6, COA4, COLQ, COPG1, COX16, CRLF3, CST8, CTDP1, CTSL, CTSZ, CUZD1, CWF19L1, CYP20A1, CYREN,
CYTH1, DBN1, DCAF11, DCAF15, DIP2A, DLEC1, DMC1, DNAJC16, DNAJC9, DNASE1L1, DOCK2, DPF2, DRC11, DRICH1, DSN1, DUS1L, DVL3, EBP, EDAR, EIF5B, ELK4, ENG, FAM66D, FASTK, FBXL2,
FEN1, FLOT2, FNBP4, FOS, FZD7, FZR1, G6PD, GAMT, GGA2, GHR, GINS3, GLRX3, GPATCH8, GPN3, GSTCD, GSTM2, GUCA1B, HIPK1, HJURP, HK1, HMGA1, HRC, IFT25, IL16, IMPG2,
INAVA, INTS14, ITGAE, KARS1, KCNAB3, KDM4D, KIF18A, KIF2A, KIFC1, KLHL28, KPNA2, KYAT1, LEF1, LEPROTL1, LOC441601, LOC647070, LTN1, MAP2K6, MARCKSL1, MARS1, MATN1, MDH2, METTL13, METTL2B, MEX3D,
MINAR1, MOGS, MOSPD3, MTCL2, MTF2, MTG1, MTMR12, MTNR1B, NAA60, NDUFAF7, NET1, NFATC2IP, NFX1, NME6, NOC2L, NOL9, NPRL3, NRBP1, NT5DC2, NUDT13, NUP107, NUP50, OAZ3, OR12D2, OSBPL10,
OVGP1, P2RY6, PARP4, PEX10, PEX16, PFKM, PIK3C3, PITX2, PKP3, PLCG1, PLK4, POGLUT1, POLA2, POLB, POLDIP3, POLR2J2, POM121, PORCN, PPEF2, PPP4C, PRC1, PRKD1, PRKD2, PRR3, PSMB6,
PSMB7, PSMC3IP, PSMD7, PTPN6, R3HDM1, RAD51B, RAD54L2, RBL2, RBM15B, RERE, RFC5, RHOT2, RIBC2, RMND5B, RNF122, RNPEP, ROS1, RPL28, RPL7A, RPN1, RPS28, RPS6KB2, RRM1, RTCB, RXRG,
SAFB2, SAGE1, SAP30L, SCNN1G, SEC24C, SETD4, SETD6, SH2B1, SH3TC2, SLC11A2, SLC31A1, SLC67A2, SLC6A16, SLC7A8, SMG6, SNX4, SPAG5, SPHK1, SPIB, SPSB3, SS18L1, STAMBPL1, STAT2, STIMATE, STK25,
STOML2, STRA6, STUB1, STYXL1, SUPT20H, SUZ12, SZT2, TACC1, TAPBP, TBC1D13, TCL1A, TEFM, TELO2, TEX261, THOC1, THOC5, TIE1, TIMM22, TINF2, TMEM109, TMEM183A, TNNC1, TOP3A, TPI1, TRAIP,
TRAK2, TRIB3, TRIM33, TROAP, TSC2, TUBA3C, TUBG1, TYMS, UBOX5, UCP2, UNC13B, UPF1, URI1, WDR18, WDR44, ZBTB14, ZDHHC6, ZKSCAN7, ZNF107, ZNF142, ZNF506, ZNF613, ZNF672, ZNF813, ZWINT

Gene list: MAP3K8 knockdown 96h A549
